SCIMP
Homo sapiens, Harmonizome dataset LINCS L1000 CMAP CRISPR Knockout Consensus Signatures

SLP adaptor and CSK interacting membrane protein. This gene encodes a transmembrane adaptor protein that is expressed in antigen-presenting cells and is localized in the immunologic synapse. The encoded protein is involved in major histocompatibility complex class II signal transduction and immune synapse formation. Alternatively spliced transcript variants have been found for this gene. [provided by RefSeq, Dec 2012] (NCBI Entrez Gene Database, 388325)

Link: https://ncbi.nlm.nih.gov/gene/388325
Set type: gene perturbation
Association: gene-gene associations by differential expression of gene A following perturbation of gene B
Measurement: gene expression by L1000 assay

Increased expression (249):
SYNGR3, FGFR3, PRAME, CHEK2, GLOD4, MT1X, AQP1, HERC5, IFIT1, SLC6A8, MT1M, ZFP36L2, KCNJ16, HBB, IFI6, RBM34, MT1G, PLCB1, MX1, SPARCL1, ISG15, IFI27, CA2, MDK, PLTP,
MSLN, MT1F, IFI16, NTRK2, PLBD1, CSRP3, SRPX, EGFL6, MAGEA3, IGF2BP3, CDH3, NEFH, CFD, CX3CL1, SPARC, HERC6, ANXA1, ARNT2, SLC4A4, NIBAN1, GRB7, GNAS, MYO1C, ARID4A, PBLD,
SNX10, DLK1, CEBPA, EMX2, PLSCR1, ACKR3, GATM, GLUD1, KLF11, PDE8B, PACSIN3, MAGED2, RGS5, ZNF423, AKAP7, PARP12, S100A10, LY6E, LRRC17, PNMA2, TUBA1A, FEZ1, IFI44, MT1HL1, MLF1,
TCEA1, DAXX, RAB29, ALDH5A1, MT1H, PCK1, TKTL1, IFI35, TPD52L1, CETN2, BMP7, TLE4, GSTM3, TMT1A, FZD10, WBP1L, MAOA, DYNLRB1, DEPTOR, NUDT11, PRKD3, TM4SF4, CRYL1, CLIC3, AK4,
GINS1, ACVR1B, TNIP1, ANPEP, PRR13, ABCC4, FMO1, IGSF3, SLC1A1, HILPDA, GSTA1, CHKB, UST, RELB, TRIP13, DCXR, PALM, AMDHD2, CIAO3, VPS72, PKP1, STOM, FXYD3, EEF1A2, VWF,
CST3, ADD3, XK, TP63, GMPR, ISG20, IGFBP5, CPNE1, DMD, H1-10, TCTN2, SLC3A1, IGFBP2, KRT15, DDAH2, GPC3, OAS2, TMX4, ELOVL6, FGF13, GAP43, KIFAP3, COL6A2, LINC00623, GOLM1,
CFB, NCAM1, IFIH1, GCAT, ITM2C, KRT13, TOR3A, SP110, ZBTB5, TDRD7, SERPINI1, EDN3, LMO2, TBC1D31, LARP6, OSBPL11, PCSK1N, CD36, GTF3A, PCSK5, ACAT2, DEFA5, NT5E, HAUS7, SPRR3,
KRT19, GPD1L, FABP1, CALCOCO2, COL3A1, CKS1B, CCPG1, DDX60, FKBP4, SI, NEK2, FABP6, TSNAX, ANKRD46, NEK3, DIO1, ALDH3B2, MT1E, ERP44, PSMB9, ZDHHC4, TMEM231, CD302, CLDN5, RPS6KA2,
STC2, TMEM38B, PRR15L, RIGI, C1orf115, RWDD2A, FECH, VCAN, PLGRKT, MGAM, EIF5A, ADGRL2, CD93, SDC4, PSIP1, PIM1, PI3, NINL, RNASE6, RSAD2, ARHGAP6, RNF130, SMG7, CRAT, SOX17,
ARHGEF4, FAM169A, SERPINA3, REG3A, ZSCAN18, OPTN, AHCY, TNNT1, ADGRL3, PFDN5, CEP72, PGAP3, IL15, SLC2A10, ARG2, PMP2, TSPYL5, KIF16B, UGT2B4, TRPM4, CTNNA2, AADAC, SNUPN, IRF2

Decreased expression (250):
ZDHHC6, TOX3, ATP8B1, CCN2, ZNF91, ZNF160, CITED2, TIMM22, GUSBP3, USP7, PTK2, COG7, DKK1, NPIPB3, CALD1, THBS1, NVL, LITAF, DEGS1, TIMP3, INSM1, F2R, ZKSCAN1, CCNA2, FBXW12,
GTF2H3, NR2F2, SCAF4, CLDN4, LIMCH1, SOWAHC, UBE2G2, CRK, AMIGO2, PLK2, PERP, CXCL13, RBM3, GNA11, S100A2, EXPH5, HAUS2, ARPP19, TGFBR2, MBL2, ZNF721, SORBS2, PHACTR2, ASPH, ADGRF5,
AXL, NAT1, ITGBL1, CXCL1, CHORDC1, GLS, CDH11, ZNF611, KLF6, PRR11, ZBTB38, IL18, PHLDA2, ACTN1, KRT81, RPS27L, TBC1D8, MLXIP, ETS2, CPM, PPP4R3A, ASCL1, CEACAM5, OSBPL10, TM4SF1,
GPATCH8, DIP2A, HPGD, HLA-DQA1, TSC22D2, SIX1, SYNJ2, TGFBI, PEG10, KIF5B, SRSF10, STAG2, MAP4K5, COMP, RSL1D1, BTG1, DUSP10, ATXN7, TENT5A, ENC1, MBD1, PPP2R5E, MED13, TPM4, ADORA2B,
PNN, PRP4K, IKBKE, SEPTIN10, SLC39A6, EPCAM, MCOLN1, CXADR, RAI14, CXCL9, ZMYND8, JMJD1C, RPL10, TCEAL9, KHDRBS3, MLPH, SMAD7, COL4A5, RUFY2, KAZN, RDX, SERPINE1, SON, SLC12A2, FLCN,
ZNF430, ZNF665, SLAMF7, AMOTL2, ATP6V1B2, SHTN1, TSPAN31, CHD9, ZNF44, PIEZO2, PCLAF, HERC1, NAV2, AGAP1, CLDN3, SRPRA, LONP2, CEL, SLC44A4, RSRP1, MET, TMEM63A, KRT23, CTTN, PYCARD,
TACSTD2, AKR1B1, CCZ1B, PLS3, KMT5B, ZBTB20, SLC43A3, MAP7, PTPN13, LCK, PFDN4, POLR1B, MSANTD2, GOLGA8A, BMERB1, TGFB1I1, TNPO2, ZNF224, PKP2, RBBP6, INHBA, CASD1, ZMAT3, CST1, MMP12,
ADARB1, ZNF551, PRDX2, ISG20L2, SLC26A2, HNMT, EMP2, SRSF1, MED1, CXCL8, MTUS1, ACSL5, CAVIN1, SPN, NIP7, TAOK1, SFRP4, MED17, MPHOSPH8, YME1L1, PLAU, IL11, ABCC10, RABGGTB, ITPR3,
TAGLN, PARVA, MAPK13, ALPK1, GRSF1, RSRC2, LUC7L3, SETD6, STK26, DYNLL1, HLA-DQB2, RIOK3, ENPP1, RAP2A, HP1BP3, MYO6, KMT2A, SERTAD2, LARS1, ALDH1A3, MID1, SNAI2, CCL19, MLLT11, HSD17B7,
U2AF2, RBM26, PCNX4, ZNF426, PPP2R2A, NUP210, REPS1, CAPN3, EIF2AK3, NOX1, COL10A1, STX3, HOXB13, HOOK2, PIP, DKFZP586I1420, CKS2, ABHD18, NPR3, DYNC1LI2, COPA, RAB7A, CGA, AKIRIN1, PKD1P1
